Perturbed factor: Cpeb1 (DataSet_11_189)
Organism: Mus musculus
Source: KnockTF
Method: differential expression after knockdown or knockout of a transcription factor or cofactor; direction is not given

Most changed genes, in the source's order (500):
Bpifc, 1700110I01Rik, Lcn2, Zfp616, Slc5a4b, Tspan12, Cyp2d34, Plin4, Serpinb1b, B3gat2, 1700011B04Rik, Ifi204, Duoxa1, Tppp, Triml1, Arl11, C730027H18Rik, Ahrr, Galnt5, Pla2g4f, Piwil2, Pnliprp2, Cpxm1, Tdrd12, Ripply2,
Hhipl2, AF067061, 6330549D23Rik, Dlgap2, Ddx43, Flrt3, Rasef, Slc22a19, Abca6, Ca6, Ly86, Ifi202b, Or52e15, Pabpc6, Zfp454, Sbspon, Tex22, Arsj, Abi3bp, Cyp2r1, Duox1, Defb6, Sox2ot, Lpxn, Casp1,
Styk1, Prdm14, Crisp1, Kcnt2, Cyp1a1, Spaca1, Nkapl, Gm10638, Cst5, Mpp4, Or4c3, Mc2r, Gm14743, Uncx, 1700123O21Rik, Gm12130, Trhde, Amph, Unc5d, Gm8579, Uchl4, Cldn7, Ca9, Akr1b7, Sox30,
4930568G15Rik, Tfec, Timm8a2, Egfem1, Sox2, Or13c7, Gm20556, Prss3, Fshb, Rgs4, Prr15l, Xcl1, Agr2, Mael, Rgs13, Rab19, Vstm2a, 1700120E14Rik, Ephx3, Clec14a, Ltb4r2, Rdh1, 4932414N04Rik, 1700123M08Rik, Tnmd,
Csn1s1, 4930524C18Rik, 4930455H04Rik, Slc26a5, Slc6a20a, Slc22a22, Sertad4b, Samt4, 4921536K21Rik, Gsta2, Gjd2os, Hoxa2, C920021L13Rik, Cpne2, Arl14, Cbln1os, Iqcf5, Pdk4, Elmod1, Fcer1a, Spp1, 1700006F04Rik, Cyp4f15, Myoz2, Traf3ip3,
Cdhr1, Krt2, 7630403G23Rik, Cdh11, G0s2, Rax, Lgalsl2, Mep1b, Fendrr, Rag1, Tacstd2, Kcne2, Msantd1, Sult1c2, Pla2g2c, Slc24a4, Aire, Lrcol1, Ildr1, Msh4, Gpat2, Pcdhgc4, Acoxl, Zfp804a, Eppin,
Cd8b1, Cxcl9, Cr2, Padi6, Ttr, Chst9, Rspo1, Pdzd9, Acot1, Insrr, 1810007D17Rik, Slc26a10, Cpb1, Prl8a9, Acsm3, Pcp4l1, Cd2, Baiap3, Zfp389, B430319G15Rik, H2-Q2, Prodh, Efhb, Il12rb2, Lce1l,
Mixl1, 2610316D01Rik, Pon1, Avil, Mrap2, 4921513I03Rik, Iqch, Vsnl1, Mt4, Ppp1r14a, Ttc29, Has3, Spesp1, Ugt2b5, Cnr2, Chodl, Mmel1, Mmp19, Pkdrej, Alb, Ctsj, Rhag, Fgf2, 4930444P10Rik, Lrit1,
Ugt2b35, Tecrl, AI507597, Serpinf2, Vmn1r56, Vmn1r171, Htr4, 5530400C23Rik, 2310016D03Rik, 2700089I24Rik, Krt10, Rnf183, Clec2i, Lipn, 4933416M06Rik, 5430427M07Rik, Unc5cl, 4921539E11Rik, Scn10a, Hnf1a, Defb11, Lhb, Sycp2, Grem1, Gapdhs,
Klf1, Col11a2, Prss22, Cdhr3, Asb14, 4930525G20Rik, Slc27a5, Tmem53, Dmkn, Dpt, Trhr, Oplah, Tbx22, 4930592I03Rik, Nkg7, 1700054K19Rik, 4930519F16Rik, Lrrtm4, Susd2, Dynap, Fpr1, Cyp2c54, Egflam, Tmed11, Apol6,
Or1e36-ps1, Cylc2, Lipc, Vmn1r50, Nlrp12, Ppp1r1b, Nkpd1, Gpr65, Atp1a4, Apobec4, Myl7, Cabp7, Tshb, Slc22a27, Mpzl2, Slc2a13, F13a1, Cfd, Krt16, Scgb2b27, 1700105P06Rik, Lrfn2, Cass4, Ubtfl1, Kcnc2,
Chst4, Plcd4, Rxfp1, Khdrbs3, Prg4, Gm829, Slc15a5, Wfdc5, Sprn, Jakmip3, Ckmt2, Bmp2, 5430434I15Rik, Ly6h, Npl, 5430402E10Rik, Rprm, Galnt13, Rfpl4b, Spic, Scgb1a1, Ins2, Tomm20l, Krt1, Abca4,
Clec2d, Gm7854, Tbx21, Cdhr2, Rhcg, 2210409E12Rik, Pzp2, Clrn1, Fibcd1, D330050G23Rik, BC053393, Vmn1r49, Prdm11, Noxred1, Rhoj, Cd200r4, Ccdc73, Myf5, Gm13752, Foxg1, Cadps, Ppp1r3a, Pgap3, Cst8, Tex16,
C8g, Gm5148, Neu2, 4930442L01Rik, Gm7056, Rhox4b, Foxj1, Magea6, Agtr1b, BC035044, Or10a4, Elfn1, Eqtn, E130304I02Rik, Grm3, Defb19, Zc2hc1b, A430035B10Rik, Odam, Ankrd66, Tmem232, Aoc3, Krt82, Gm10512, Macc1,
Hesx1, Wif1, Or4e2, Hoxc13, Xkrx, Adra1a, Ppp1r42, 1700012A03Rik, A4gnt, Xylt2, Prss56, Hoxd1, Mtmr1, Pde6b, Fut4-ps1, Orm1, Tnc, 4921511C10Rik, Cd248, Mdga2, Gjb3, Spam1, Smgc, Col1a2, Dsg1b,
Apol11b, Gpm6a, 1700012B09Rik, H2-Ob, Mageb16, Fyb1, Fpr2, Slc15a3, Cd72, Kcnk10, 4933430I17Rik, 4930503E24Rik, Lce1g, Frmd3, Prss46, Slc4a5, Gm11696, Gm12888, Hnmt, Ptpn20, C630043F03Rik, Afp, 1700128F08Rik, Fsd2, 4732416N19Rik,
Card14, Slc2a10, Heph, Drc2, Ism1, Mlxipl, Pbsn, Ly6e, Tex35, Prl7b1, Gp9, Il31, Fam20a, Slc16a8, 4930470H14Rik, Egfl6, Oxgr1, Krt20, Ramp3, Bpifa3, Shank3, Myl10, Cpeb1, Nhsl2, Tmprss13,
Amer3, Vmn1r25, Rasl10b, Pdzrn4, Atf7ip2, Ntn5, Stat4, Ccl27a, Spink10, S100a9, Clec10a, Neb, Hoxb13, Npy, Abca9, Mrgpra3, Krt35, Tnk1, Tes, Mog, Hoxd10, Mab21l1, Gas2l2, Lypd6, Pcdhb5,
Hoxb2, Dhdh, Ak8, Gsx1, Fmo4, Rab40b, Fscn3, Cd40lg, Cyba, Lyzl1, 4930546C10Rik, Zc3h11d, Mgst1, Zdhhc25, Cfap263, Tssk2, Tmem213, Hsd17b2, Cryba4, Gria1, Vip, Ugt2b36, Gm19784, A630012P03Rik, Myo5c,
AU015791, Gpc5, Nepn, Vsig8, Sned1, Nrl, Hba-x, Or4e5, Fcrl1, Upk3a, Gabrg1, Cndp1, Tsx, Slamf7, Serpina9, Spatc1l, Apoa2, Hmgb4, Shisa2, Sh3rf2, Or52a5, Krtap13-21, Btnl10, Evc, Gys2
